# Rp1 KO mouse GSE128 sample 1773

Organism: Mus musculus
Source: Enrichr library Gene Perturbations from GEO
Set type: genes differentially expressed after knockdown, knockout, mutation or overexpression of the named gene
Resource: http://www.ncbi.nlm.nih.gov/geo/

Up-regulated or higher (224):
1810009A15Rik, 4833420G17Rik, Acin1, Aimp1, Aldh1a1, Aldoa, Arl2bp, Atp1b3, Atp6v1g1, Aurkb, Bfsp1, Cct8, Cdk4, Cdkn1c, Cfdp1, Chchd3, Chpf, Chtop, Ckb, Cnpy2, Cog6, Col4a1, Col4a2, Coro1c, Cox7b,
Cp, Crx, Cryaa, Cryba1, Crygb, Cryge, Crym, Csrp2, Cst3, Ctr9, Ctsl, Cyp2c38, Dbi, Ddx5, Dmpk, Dnaja1, Dnajc8, Dnttip2, Dstn, Edem3, Eef1a1, Egln2, Eid1, Eif3a, Esd,
Ewsr1, F2rl1, Fabp7, Fkbp8, Gap43, Gas5, Gja1, Gm11353, Gm15772, GM19558, Gng5, H19, H2ac6, H2az1, H2az2, H3f3a, Hba-a1, Hba-a2, Hbb-b1, Hbb-b2, Hdgf, Hint1, Hnrnpa2b1, Hnrnph1, Hnrnpk,
Hnrnpl, Hnrnpll, Hnrnpm, Hprt1, Hsp90b1, Hspa4l, Hspa8, Hspd1, Hspe1, Insm1, Jmjd6, Jtb, Jund, Klc2, Kpna2, Lamtor3, Dld, Lmo4, LOC100045848, Lsm7, Micos10, Mir686, Mrfap1, Mt3, Mtif2,
Nap1l1, Nbr1, Ndufb6, Ndufs2, Ndufv1, Ndufv2, Neurod1, Neurod4, Nlk, Nono, Npepps, Npm1, Nrdc, Nucleolin, Nup88, Oga, Paip2, Pdcd5, Pdhb, Pdia3, Pdia4, Pea15a, Pmm1, Pomp, Ppib,
Prmt1, Prom1, Prph2, Psma2, Psma3, Psma4, Psma7, Psmb4, Psmc6, Psmd7, Ptma, Ptp4a2, Rbfox2, Rbm3, Rbm8a, Rcvrn, Reep6, Rnaset2a, Rnf145, Sag, Romo1, Rpl13, Rpl19, Rpl21, Rpl23a,
Rpl27a, Rpl27a-ps4, Rpl3, Rpl34, Rpl36, Rpl37, Rpl41, Rpl5, Rpl6, Rpl7, Rplp0, Rplp1, Rps11, Rps18-ps6, Rps23, Rps24, Rps27a, Rps27rt, Rps3, Rps3a1, Rps5, Rps6, Rps7, Rraga, Rrp1,
Sem1, Serinc1, Skp1, Slc25a4, Slc35b2, Smarce1, Smc3, Smc4, Smu1, Snap25, Snrpe, Sod1, Sparc, Spg21, Sptan1, Sptssa, Srsf5, Srsf9, Ssrp1, Ssu72, Stmn1, Strap, Stx2, Sumo3, Tarbp2,
Tle5, Tmod3, Tmsb10, Tmsb4x, Tmx1, Tnpo3, Tomm7, Tpt1, Tuba1a, Tuba1b, Tuba1c, Tulp1, Ubb, Ubxn4, Uqcrb, Uqcrh, Vopp1, Wdr5, Wdr82, Xist, Zdhhc16, Zfp385a, Zfr, Znhit1

Down-regulated or lower (376):
2610042L04Rik 4833439L19Rik 6430706D22Rik 9530068E07Rik Abcb8 Abcg1 Ackr1 Aco2 Actb Actg1 Adgrl1 Agrn Ahcyl1 Akirin2 Akr1a1 Anapc5 Ankrd10 Ankrd33b Anp32b Ap1s1 Ap2a2 Ap3d1 Apba2 Apbb1 Arf1
Arf5 Arfgap2 Arfgef1 Arglu1 Arhgap39 Arih1 Arpc4 Astn1 Atox1 Atp13a2 Atp1a1 Atp5f1a Atp5mj Atp5mk Atp6v0b Atp6v0c Atp6v0d1 Atp6v1b2 Atxn10 AW549877 Azin1 Basp1 BC005537 BC017643 Bdkrb1
Bmyc Brox Btg2 Ca2 Calb2 Calm1 Caprin2 Cask Ccdc6 Cd164 Cd24a Cdh2 Cdkn2d Chchd10 Chd4 Chtf8 Ciao1 Clic4 Clk1 Cltc Copb2 Cox6a1 Cox6c Cox7a2 Cox7c
Cplx1 Cpt1a Crmp1 Crygc Csnk1d Csnk1e Ctbp1 Ctdsp2 Ctnnd2 Ctps1 Cxxc1 Cyc1 D430019H16Rik Ddah2 Ddr1 Dhrsx Dnaaf10 Dnm1 Dtx1 Dvl1 DXErtd242e Dxo Dync1h1 Dynlrb1 Dynlt1a
Dyrk1a Eef1a2 Eeig1 Eif1 Eif4a1 Elob Elovl2 Eml5 Eno1b Epb41 Epc1 Epn1 Epn2 Ercc2 Erdr1x Exosc5 Fam120a Fam3a Flcn Foxo3 Fscn1 Fth1 Ftl1-ps2 Rufy3 Gdi1
Gldc Glo1 Glrb GM20341 Gm2897 Gm3724 Gnai3 Gnb1 Gnb2 Gng3 Gpi1 Gps1 Gpx3 Grcc10 Grina Gsk3a Gstp1 Gtf2i H3f3b Herc1 Hgs Hif1a Higd2a Hmgn2-ps1 Hnf1a
Hpcal1 Id4 Ift88 Igf2bp2 Inpp4a Jarid2 Jkamp Kdelr1 Kdm3b Kif5b Krt1 Krtap5-1 Lancl1 Laptm4a Ldha Lgmn Limk1 Llgl1 Lmo1 LOC674800 Lrp1 Lrrc8a Lsm14a Lsm14b Maged1
Map1lc3b Mapk8ip1 Mapt Marchf6 Marcks Marcksl1 Mbd6 Mcrip1 Med24 Mef2d Meg3 Mfge8 Midn Mlf2 Morf4l1 Mrpl30 Mrps12 Psap Mxd4 Mycl Myef2 Mylk Myo7a Mypop Myt1
Napa Nckap1 Ndn Ndrg1 Necap1 Nfix Nicol1 Nipsnap2 Nisch Nnat Nrep Nudt3 Numa1 Oaz1-ps Ociad1 Ogdh Orc6 Pax4 Pcbp1 Pcbp2 Pcbp4 Pcdhga10 Pcsk1n Pdcd4 Pde1b
Pgam1 Phb2 Pigs Pik3ca Pisd Pkm Pla2g12a Plat Plekhb2 Plk3 Plxna2 Plxnb2 Pnp Pnrc2 Polr2k Ppia Ppp2r1a Ppp2r2b Ppp2r5c Ppp4c Prdx1 Prdx3 Prnp Prpf8 Psma6
Psmb2 Psmb3 Psmd3 Psmd5 Ptms Ptov1 Ptp4a1 Ptpro Ptprs Pum2 Pus1 Rab11b Rab18 Rab6a Rabac1 Rac1 Rbm42 Rbp1 Rcan3 Reln Rhob Rnasek Rnf11 Rnf167 Rnf181
Rnf4 Rnf44 Rpl28 Rpl37a Rpl7a Rps15a Rps19 Rps2 Rsph1 Rsrp1 Rtn1 Rtn3 Rundc3a Scd2 Sdhb Selenbp2 Selenot Sez6 Sf3b6 Sirt2 Skic8 Slc22a17 Slc25a11 Slc25a36 Slc35b1
Slc3a2 Slc4a3 Slc6a1 Slc6a9 Slc7a5 Smdt1 Smpd1 Snapin Snhg6 Snrp1c-ps2 Snrpd2 Snx3 Sp1 Spats2 Spcs2 Sppl3 Sprr2e Sqle Srebf1 Add1 Srsf2 Stk40 Strn4 Surf4 Syt1 Tagln3
Tbc1d24 Tcf12 Tcf4 Thra Timm17b Tmed7 Tmem176b Tmem223 Tnpo2 Tnrc6a Tpgs2 Tpi1 Tradd Trak2 Trim28 Trpc4ap Tspan9 Tubb3 Tubb4a Tubb5 Twist2 Uba1 Ubap1 Ubc Ube2n
Ube2r2 Ube2v1 Ube4b Ubl5 Uchl1 Uck1 Ugdh Unc119 Unc119b Uqcrc1 Usp22 Usp48 Vps28 Wdr6 Wdr77 Xpr1 Ybx1 Ypel3 Ywhag Ywhaq Zfand5 Zfand6 Zfp322a Zfp960 Zscan26

Study: GSE128
